# LTF

Organism: Homo sapiens
Source: Harmonizome dataset CM4AI KOLF21J CRISPRi Gene Perturbation Atlas
Set type: gene perturbation
Association: gene-gene perturbation associations by differential expression of gene A following perturbation of gene B
Measurement: gene expression by RNA-seq

lactotransferrin. This gene is a member of the transferrin family of genes and its protein product is found in the secondary granules of neutrophils. The protein is a major iron-binding protein in milk and body secretions with an antimicrobial activity, making it an important component of the non-specific immune system. The protein demonstrates a broad spectrum of properties, including regulation of iron homeostasis, host defense against a broad range of microbial infections, anti-inflammatory activity, regulation of cellular growth and differentiation and protection against cancer development and metastasis. Antimicrobial, antiviral, antifungal and antiparasitic activity has been found for this protein and its peptides. Alternatively spliced transcript variants encoding different isoforms have been found for this gene. [provided by RefSeq, Sep 2014] (NCBI Entrez Gene Database, 4057)

Increased expression (229):
ASB17, C1orf141, IL1RN, MS4A15, TTLL2, CX3CR1, BRICD5, ATOH1, DIO1, PLB1, UTS2, SCNN1G, MUSK, OPRL1, CCL3L3, TNIP3, TNFAIP3, SPRR1B, UBE2U, SLC39A12, PTGS2, MYO1A, FXYD2, ACADL, PITX1,
GPD1, SHISA3, CNTN6, SLC35G5, SYT15, ANXA2R, ASIC4, TMC8, TMC3, ATP1A4, PNLDC1, PMCH, SGCG, TPRX1, LGSN, SPDYE2B, TBR1, IL31RA, KLF17, TAS2R39, FPR1, SYCP2, SIM2, IL6, SIX2,
GZMM, CAPN14, PCDHA3, LIX1, ARL5C, GOLGA7B, GDA, KLHL30, OASL, NKX2-2, ZIC4, SOX1, MYBPHL, UIMC1, MYBPC3, TMEM179, AMTN, MS4A13, OR10A6, GJA10, SBSN, CDKN2B, CCNB3, OSGIN1, SCG2,
SERPINA11, HEATR9, KLRF1, ADRB2, C1QTNF9, TCF23, PKP1, BMP8B, AMDHD1, PMIS2, SPATA9, PTPN22, OCM, PCARE, CRYBA1, CFAP157, TPPP2, CBY2, MUC7, C20orf144, ALDH3B1, DRD5, PCDHGA4, MCCD1, MUC17,
KCNN4, SMIM38, MINAR2, NTN5, DLX3, PRSS33, GAS2L2, ACSS1, LOC124906010, ZNF831, SLC36A2, C17orf113, CHST5, SPMAP2L, ESPNL, RASA4, GPR62, PGR, GARIN6, LHX2, TMPPE, OR52P1, SLC25A31, TSPAN16, TNR,
FRMPD1, OR2T8, ERMN, HS3ST6, LRRC32, SCEL, VAX2, PCDHGB4, LTB4R2, NIM1K, OR3A1, PKD2L1, MLANA, CCDC166, TRPM5, TRPA1, LY6K, CARD9, OR51M1, MYEOV, ZNF471, SHOX2, SLC6A13, CLRN1, PTH1R,
TBX1, TBC1D10C, HTD2, WFDC9, NKX1-2, ADAM8, CPHXL2, DEFB107B, AQP7, CST1, RAD21L1, C3AR1, ST6GALNAC2, EDN3, CNKSR1, CALR3, MMP26, NCF2, ITPRID1, RBPMS2, ANGPTL2, TMED9, SLC35G2, NDUFA13, INO80E,
PDK1, EIF2S2, A1CF, ARHGAP23, AGAP4, TTC17, TSPO, ITGB2, CXCR2, PAG1, PROB1, BSX, CNP, TMLHE, FBL, PKDCC, HECW1, TRHR, ZNF66, RAB3D, SCN1B, STK4, TARS3, SRP54, PDE11A,
DTX3, SLC1A1, AUNIP, PTPRU, WTIP, HRH2, SNED1, FDX1, MBD4, LRFN3, MYCBP, TRAF3, RPL7, ZNF660-ZNF197, PDZD11, CD177, CDH22, P2RY2, CIMAP2, CHCT1, PPIB, C2orf80, GPRC5A, ANXA6, PTGDS,
SLC14A2, SLC1A2, FBXO32, KBTBD7

Decreased expression (94):
GRAMD2A, EFHB, CAGE1, INSM1, IGSF23, HTR2C, MAFA, PIN4, CBFA2T3, NWD2, TM4SF1, DGAT2L6, TNNI1, SMYD1, CACNA2D4, PTPN7, KCNMB1, CIITA, CPB2, LBP, SPDEF, KCNJ8, VWC2L, SOX30, PDZD9,
AHSG, CHADL, PCDHGB2, TTLL13, GNGT2, ALX4, C10orf67, TSGA10IP, CFAP47, MDGA1, SLC31A2, ATP13A4, PCDHGA7, GSTT2B, KLF4, LOC124904542, BTNL8, CTCF, ZNF185, DAGLB, UBAC1, KDM7A, CS, GLB1L2, RASD2,
TNS2, ADGRE3, DDR2, CDC42SE2, TEDC1, RGPD6, EXOSC3, FBLL1, WASL, ARHGEF3, ABAT, AP3M2, TMEFF1, HTRA3, IFT25, IRS1, AP3B1, MAP7, CPNE4, IST1, NUP62, SETDB1, SH3PXD2B, PP2D1, LAG3,
KLC2, CPNE8, IL3RA, CA1, CCR10, ALDH3A2, RPP38, SEC14L4, BCL7C, CKMT2, PECR, MROH1, EMILIN2, ACYP1, IPO5, GRID2, SPATS2L, CABP1, ARHGEF16
